Organism: Homo sapiens
Source: Harmonizome dataset LINCS L1000 CMAP Signatures of Differentially Expressed Genes for Small Molecules
Set type: small molecule perturbation
Association: gene-small molecule associations by differential expression of gene following small molecule perturbation
Measurement: gene expression by L1000 assay

Increased expression (36):
PROM1, KRT23, PLAT, STC1, SRC, DHRS3, FGB, ASS1, GASK1B, LDOC1, NQO1, CX3CL1, MMP7, CEBPB, ARID5B, FNBP1, FXYD6, MAP1B, ST6GAL1, PDZK1IP1, RAPGEF5, ELF3, TWF2, CTTN, NCAM1,
AZGP1, CFB, FBLN2, MLLT11, SYBU, ATF3, CCL20, CPT1A, DLK1, 1060P11.3, SELENOP

Decreased expression (45):
- DDAH1 (dimethylarginine dimethylaminohydrolase 1)
- ZNF22 (zinc finger protein 22)
- KIF20A (kinesin family member 20A)
- LUM (lumican)
- CDH11 (cadherin 11)
- COL6A3 (collagen type VI alpha 3 chain)
- NAV3 (neuron navigator 3)
- DLGAP5 (DLG associated protein 5)
- FKBP11 (FKBP prolyl isomerase 11)
- SFTPB (surfactant protein B)
- IFIT1 (interferon induced protein with tetratricopeptide repeats 1)
- CDCA4 (cell division cycle associated 4)
- TENT5A (terminal nucleotidyltransferase 5A)
- NUP98 (nucleoporin 98 and 96 precursor)
- KCNJ15 (potassium inwardly rectifying channel subfamily J member 15)
- HK2 (hexokinase 2)
- SUV39H1 (SUV39H1 histone lysine methyltransferase)
- TNFAIP6 (TNF alpha induced protein 6)
- NAT1 (N-acetyltransferase 1)
- SATB1 (SATB homeobox 1)
- CCNA2 (cyclin A2)
- CD24 (CD24 molecule)
- LPCAT1 (lysophosphatidylcholine acyltransferase 1)
- CLIC3 (CLIC family member 3)
- POLE2 (DNA polymerase epsilon 2, accessory subunit)
- MCM10 (minichromosome maintenance 10 replication initiation factor)
- MT1E (metallothionein 1E)
- ANOS1 (anosmin 1)
- AQP4 (aquaporin 4)
- MKI67 (marker of proliferation Ki-67)
- TAGLN (transgelin)
- SFRP4 (secreted frizzled related protein 4)
- BUB1 (BUB1 mitotic checkpoint serine/threonine kinase)
- PTGER4 (prostaglandin E receptor 4)
- SNX11 (sorting nexin 11)
- S100A6 (S100 calcium binding protein A6)
- CD44 (CD44 molecule (IN blood group))
- SLC20A1 (solute carrier family 20 member 1)
- ST3GAL5 (ST3 beta-galactoside alpha-2,3-sialyltransferase 5)
- PLAC8 (placenta associated 8)
- INHBA (inhibin subunit beta A)
- NR2F1 (nuclear receptor subfamily 2 group F member 1)
- IGFBP4 (insulin like growth factor binding protein 4)
- SPIB (Spi-B transcription factor)
- ODC1 (ornithine decarboxylase 1)

Set: BRD-K93788137_PF-431396_HEPG2_24_h_3.33_um
